CPC012 ASC 24H-BRD-K61776140-10.0
Homo sapiens, Enrichr library LINCS L1000 Chem Pert

Set type: genes differentially expressed after treatment with a drug or compound
Resource: https://clue.io/

Up-regulated or higher (30):
CPA2, ADCYAP1, ABI2, IL12A, EIF1AX, EDA, NPHP4, PMM2, SMC1A, ADAR, CHCHD7, DEXI, C6orf62, DTL, PTK2B, CREB1, CPOX, BIN3-IT1, AGPAT4, COMMD4, AZU1, ERG28, AGER, LOXL1, CFH,
TRPM3, ACAA2, DPM2, CYP2R1, CDH2

Down-regulated or lower (16):
- ARHGAP28 (Rho GTPase activating protein 28)
- BAZ2A (bromodomain adjacent to zinc finger domain 2A)
- BCL7A (BAF chromatin remodeling complex subunit BCL7A)
- C2CD2 (C2 calcium dependent domain containing 2)
- CD55 (CD55 molecule (Cromer blood group))
- FAM234B (family with sequence similarity 234 member B)
- GABRR2 (gamma-aminobutyric acid type A receptor subunit rho2)
- GINS2 (GINS complex subunit 2)
- GMIP (GEM interacting protein)
- GSTM1 (glutathione S-transferase mu 1)
- MBNL1 (muscleblind like splicing regulator 1)
- MYL9 (myosin light chain 9)
- PLEKHH3 (pleckstrin homology, MyTH4 and FERM domain containing H3)
- QTGAL (queuosine-tRNA galactosyltransferase)
- SOX11 (SRY-box transcription factor 11)
- STAT5B (signal transducer and activator of transcription 5B)
